Organism: Homo sapiens
Source: Enrichr library LINCS L1000 Chem Pert
Set type: genes differentially expressed after treatment with a drug or compound
Resource: https://clue.io/

Up-regulated or higher (83):
ABCC6, ABI2, ADH5, ANAPC5, ANKRD12, ARPC2, ATG9A, CD81, CDKL3, CEP76, CHRNG, CPD, CRYGB, CRYGC, DCAF11, DTX2, DYNLT3, ECD, ECPAS, EID1, EP300, EPHX2, EPS8, EVI5, GABRR2,
GNA15, GRN, HFE, HSPA13, HUNK, HUS1, IGFBP1, IGFBP6, IL16, IPO7, IQSEC3, ITCH, ITM2B, JMJD7, JPT2, KCNA2, KCND3, KCNK7, KDR, KIF18B, KLHL9, KNG1, KRT84, MLEC, MOG,
NPBWR2, NPEPL1, NR4A3, NRP2, NRXN2, P2RY13, PAX4, PCNA, PKLR, PLCE1, PLEKHH3, PMP22, PRAF2, REEP4, RGS5, RPA1, RPL18, RREB1, S100A13, SMYD3, SOX11, SPEN, ST3GAL6, SYNRG, TANK,
TBC1D1, TCP11L1, TJAP1, TRAM2, USP15, WASHC3, WASHC4, ZNF148

Down-regulated or lower (36):
- ACKR4 (atypical chemokine receptor 4)
- ACTL8 (actin like 8)
- ADCY2 (adenylate cyclase 2)
- ADGRB1 (adhesion G protein-coupled receptor B1)
- ALDOB (aldolase, fructose-bisphosphate B)
- ARHGAP25 (Rho GTPase activating protein 25)
- ATG3 (autophagy related 3)
- AURKA (aurora kinase A)
- BABAM2 (BRISC and BRCA1 A complex member 2)
- BAHD1 (bromo adjacent homology domain containing 1)
- BBX (BBX high mobility group box domain containing)
- BCAP29 (B cell receptor associated protein 29)
- BCAT1 (branched chain amino acid transaminase 1)
- BCL7A (BAF chromatin remodeling complex subunit BCL7A)
- BMP2K (BMP2 inducible kinase)
- C2 (complement C2)
- CACNB1 (calcium voltage-gated channel auxiliary subunit beta 1)
- CAPN1 (calpain 1)
- CCL19 (C-C motif chemokine ligand 19)
- CD33 (CD33 molecule)
- COL5A3 (collagen type V alpha 3 chain)
- CPS1-IT1 (CPS1 intronic transcript 1)
- CYP2A7 (cytochrome P450 family 2 subfamily A member 7)
- DCUN1D4 (defective in cullin neddylation 1 domain containing 4)
- DSG2 (desmoglein 2)
- FOXG1 (forkhead box G1)
- GAPDH (glyceraldehyde-3-phosphate dehydrogenase)
- GYG2 (glycogenin 2)
- HRH3 (histamine receptor H3)
- LINC00588 (long independently transcribed non-coding RNA 588)
- MAGEB2 (MAGE family member B2)
- NRG1 (neuregulin 1)
- PRKAR1A (protein kinase cAMP-dependent type I regulatory subunit alpha)
- PTPRF (protein tyrosine phosphatase receptor type F)
- TPD52L2 (TPD52 like 2)
- XBP1 (X-box binding protein 1)

Set: CPC002 HA1E 6H-my-5445-10.0
